Organism: Homo sapiens
Source: Harmonizome dataset CMAP Signatures of Differentially Expressed Genes for Small Molecules
Set type: small molecule perturbation
Association: gene-small molecule associations by differential expression of gene following small molecule perturbation
Measurement: gene expression by microarray

Increased expression (100):
- ABHD3 (abhydrolase domain containing 3, phospholipase)
- ACLY (ATP citrate lyase)
- ACOT9 (acyl-CoA thioesterase 9)
- ACSL4 (acyl-CoA synthetase long chain family member 4)
- ADISSP (adipose secreted signaling protein)
- ANKRD12 (ankyrin repeat domain 12)
- AP1S1 (adaptor related protein complex 1 subunit sigma 1)
- ARHGEF5 (Rho guanine nucleotide exchange factor 5)
- AZI2 (5-azacytidine induced 2)
- BBIP1 (BBSome interacting protein 1)
- BCL7C (BAF chromatin remodeling complex subunit BCL7C)
- BCORL1 (BCL6 corepressor like 1)
- BIK (BCL2 interacting killer)
- BMP2K (BMP2 inducible kinase)
- BNIP1 (BCL2 interacting protein 1)
- CCP110 (centriolar coiled-coil protein 110)
- CD302 (CD302 molecule)
- CD58 (CD58 molecule)
- CER1 (cerberus 1, DAN family BMP antagonist)
- CHML (CHM like Rab escort protein)
- CIZ1 (CDKN1A interacting zinc finger protein 1)
- CLCC1 (chloride channel CLIC like 1)
- COBL (cordon-bleu WH2 repeat protein)
- CPOX (coproporphyrinogen oxidase)
- CPT2 (carnitine palmitoyltransferase 2)
- CREB3L1 (cAMP responsive element binding protein 3 like 1)
- CSGALNACT2 (chondroitin sulfate N-acetylgalactosaminyltransferase 2)
- CUL4A (cullin 4A)
- CYBC1 (cytochrome b-245 chaperone 1)
- DRC9 (dynein regulatory complex subunit 9)
- E2F5 (E2F transcription factor 5)
- EID1 (EP300 interacting inhibitor of differentiation 1)
- ENTPD7 (ectonucleoside triphosphate diphosphohydrolase 7)
- EPS8L1 (EPS8 signaling adaptor L1)
- EVI5 (ecotropic viral integration site 5)
- F11R (F11 receptor)
- F2R (coagulation factor II thrombin receptor)
- FAM149B1 (family with sequence similarity 149 member B1)
- FH (fumarate hydratase)
- GLRX (glutaredoxin)
- GNB1L (G protein subunit beta 1 like)
- GSK3A (glycogen synthase kinase 3 alpha)
- HAND1 (heart and neural crest derivatives expressed 1)
- HMGN5 (high mobility group nucleosome binding domain 5)
- IFIT2 (interferon induced protein with tetratricopeptide repeats 2)
- INHBC (inhibin subunit beta C)
- ITPR1 (inositol 1,4,5-trisphosphate receptor type 1)
- KANK1 (KN motif and ankyrin repeat domains 1)
- KAZALD1 (Kazal type serine peptidase inhibitor domain 1)
- KCNJ15 (potassium inwardly rectifying channel subfamily J member 15)
- KLHL23 (kelch like family member 23)
- KLHL7 (kelch like family member 7)
- KPNA4 (karyopherin subunit alpha 4)
- KRIT1 (KRIT1 ankyrin repeat containing)
- KRT86 (keratin 86)
- LIMK2 (LIM domain kinase 2)
- LPP (LIM domain containing preferred translocation partner in lipoma)
- LYPD3 (LY6/PLAUR domain containing 3)
- MACROH2A1 (macroH2A.1 histone)
- MCM4 (minichromosome maintenance complex component 4)
- MED14 (mediator complex subunit 14)
- MTF2 (metal response element binding transcription factor 2)
- NBR1 (NBR1 autophagy cargo receptor)
- NEMP1 (nuclear envelope integral membrane protein 1)
- NT5C2 (5'-nucleotidase, cytosolic II)
- NUDT11 (nudix hydrolase 11)
- NUP42 (nucleoporin 42)
- OGA (O-GlcNAcase)
- OR1D2 (olfactory receptor family 1 subfamily D member 2)
- P2RY2 (purinergic receptor P2Y2)
- PCOTH (prostate and testis expressed opposite C1QTNF9B and MIPEP)
- PGRMC2 (progesterone receptor membrane component 2)
- PIDD1 (p53-induced death domain protein 1)
- PKD1 (polycystin 1, transient receptor potential channel interacting)
- PKP2 (plakophilin 2)
- PLCE1 (phospholipase C epsilon 1)
- PPP2R5C (protein phosphatase 2 regulatory subunit B'gamma)
- PRIM2 (DNA primase subunit 2)
- PTGDS (prostaglandin D2 synthase)
- PTP4A1 (protein tyrosine phosphatase 4A1)
- RAD1 (RAD1 checkpoint DNA exonuclease)
- RAD17 (RAD17 checkpoint clamp loader component)
- RANBP3 (RAN binding protein 3)
- RIOK3 (RIO kinase 3)
- RP2 (RP2 activator of ARL3 GTPase)
- RPL7 (ribosomal protein L7)
- RPS6KB1 (ribosomal protein S6 kinase B1)
- SEC23B (SEC23 homolog B, COPII component)
- SFTPB (surfactant protein B)
- SKIC3 (SKI3 subunit of superkiller complex)
- SLK (STE20 like kinase)
- SNX10 (sorting nexin 10)
- SOAT1 (sterol O-acyltransferase 1)
- SPR (sepiapterin reductase)
- TIA1 (TIA1 cytotoxic granule associated RNA binding protein)
- TNFRSF25 (TNF receptor superfamily member 25)
- TPT1 (tumor protein, translationally-controlled 1)
- WIPI1 (WD repeat domain, phosphoinositide interacting 1)
- ZNF3 (zinc finger protein 3)
- ZNF652 (zinc finger protein 652)

Decreased expression (98):
ADGRF1, BCKDHA, BLMH, C3orf18, CCDC47, CCNL1, CEP70, CEP85, CHRNA2, CIDEC, CWC25, DCP1A, DDX31, DECR2, DLST, DNAJC3, EPS8L2, ETV4, EVPL, FAM131A, FAM193B, FKBP1B, FURIN, G6PD, GATA6,
GPRC5D, GPX2, GRWD1, GSDMD, H2AC25, HIRA, HS1BP3, IGFBP2, IL24, KIAA0753, KIF20B, KLHL26, LAMB2, LMBR1L, MAP3K6, METTL1, MICALL2, MINDY3, MITF, MPV17, MRPL12, MRPS34, MSX1, MUL1, MX1,
MYO19, NOL6, NUBP1, NXPE3, PADI1, PAK3, PI4KA, PLEKHO2, POTEKP, PRKAB2, PRKRIP1, PYCR1, RAB11FIP1, RAB36, RABL3, RAF1, RBMS3, RETREG3, RHBDF2, RHOB, RHPN1-AS1, RNF122, RPL23AP32, SALL2, SIGLEC15,
SLC10A1, SLC27A5, SLC35C1, SLC36A1, SLC39A1, SLC4A2, SOD3, SPX, ST3GAL5, TAF4B, TCIRG1, TMEM164, TNFRSF1A, TNFSF13, TOMM22, TPCN1, TRAF6, ZIM2, ZNF136, ZNF358, ZNF552, ZNF580, ZSCAN9

Gene set: hydroxyzine-1941
